# GSE229070,GSE229071 0 V 2 SOTORASIB HUMAN

Organism: Homo sapiens
Source: Enrichr library RummaGEO DrugPerturbations 2025
Set type: genes differentially expressed after treatment with a drug or compound
Resource: https://rummageo.com/

Up-regulated or higher (832):
A4GALT, ABAT, ABCC5, ABCC6, ABCD1, ABHD14A, ABHD4, ABI3BP, ABLIM1, ABTB1, ACADSB, ACD, ACOX3, ACSS1, ACTBL2, ADAM22, ADAMTS8, ADAMTSL5, ADCY7, ADCY9, ADGRB3, ADGRL2, ADGRL3, AFAP1L2, AGBL5,
AHRR, AJUBA, AKAP5, AKR1B10, ALDH4A1, ALDH5A1, ALDH6A1, ALDH7A1, ALKBH7, ALPG, ALPP, AMFR, AMN, AMOTL2, AMTN, ANGPT1, ANK2, ANKMY2, ANKRD13C, ANOS1, AP2A1, AP5Z1, APMAP, APOE, APPBP2,
APPL2, ARF5, ARFGAP3, ARHGEF17, ARID5B, ARL15, ARL8A, ARMC9, ARMCX1, ARMCX2, ARMCX3, ARMCX5-GPRASP2, ARMCX6, ASAP3, ASIC1, ASMTL, ATAT1, ATG13, ATP6AP1, ATP6AP2, ATRN, ATRX, ATXN10, AZIN2, AZU1,
B4GALT7, B4GAT1, BACC1, BBOX1, BCAS4, BCAT1, BCAT2, BCKDHB, BCL3, BCORL1, BEND5, BICRA, BIRC7, BLTP3A, BOK, BRIP1, BTN2A2, C17orf107, C19orf12, C1R, C20orf96, CABLES1, CABYR, CACNA1H, CALCOCO1,
CALHM5, CALR, CAMK1D, CASZ1, CBFA2T2, CCDC28B, CCDC54, CCDC80, CCKAR, CD200R1, CD48, CDC42BPB, CDK19, CELF5, CELSR3, CEND1, CERCAM, CERS4, CFAP410, CGB3, CGB5, CHADL, CHKA, CHODL, CHPF2,
CHRNB1, CHRNE, CHST12, CIC, CITED2, CLCN6, CLCN7, CLCNKB, CLMN, CMTR1, CNNM2, CNTNAP1, COL4A4, COL4A6, COLQ, COMMD9, COPA, COPB1, COPB2, COPG1, CORO6, CP, CPE, CPEB4, CPNE1,
CPQ, CRAT, CREB3L2, CREBRF, CREG1, CRISPLD2, CROT, CSF1R, CSMD1, CTNS, CTSF, CTSH, CUL4B, CUX1, CXCL16, CXCL17, CXXC5, CYB5R1, CYP26A1, CYP2S1, DACH1, DAGLB, DAPK1, DAPK3, DCAF6,
DCAF7, DCAF8, DCHS2, DCTN4, DDAH2, DELE1, DET1, DGAT2, DHRS11, DHX40, DLL1, DNAJB13, DNAJC5B, DNM1, DNPH1, DOK5, DOK6, DOK7, DOP1B, DSE, DTX3, DUSP12, DUSP16, DVL2, EDIL3,
EEF1A2, EEF1G, EFEMP1, EFHD1, EGFL7, EGLN2, EHHADH, EIF2AK1, EIF2AK3, ENTREP2, EPB41L1, EPG5, EPHA5, ERBIN, ERGIC1, ERLN, ESPNL, ESYT3, EVI5L, EXOC2, EXT1, EXT2, EZH1, FADS2, FAM114A1,
FAM114A2, FAM117A, FAM120B, FAM13C, FAM168A, FAM174B, FAM234A, FAM50B, FAM8A1, FASTK, FAT3, FBLN2, FBXW8, FCGRT, FCMR, FECH, FGGY, FHIP2A, FILIP1L, FKBP8, FN1, FNDC3B, FNDC4, FNIP1, FOLR2,
FRMD8, FTO, GABARAPL1, GABRA2, GABRB2, GADD45B, GALC, GALK1, GALNS, GAMT, GARIN5A, GARRE1, GBGT1, GBP2, GCN1, GDNF, GJA1, GLCCI1, GLMP, GLP2R, GLUL, GMIP, GMPR2, GNA14, GNAI2,
GNAO1, GNG7, GNPDA1, GNS, GPER1, GPNMB, GPR173, GPSM1, GPX3, GRAMD2B, GRID1, GRINA, GRN, GSDME, GTF2IRD1, GUCY1A2, GUCY1B1, GYS1, H2AC25, H2BC26, HABP4, HDAC5, HECTD3, HECW2, HERPUD1,
HEYL, HHAT, HHIP, HHIPL2, HHLA1, HIBADH, HINFP, HIP1R, HMCN1, HMG20B, HMOX1, HOGA1, HPS1, HSD17B14, HSD17B4, HSFX1, HSPG2, ICOSLG, ID1, ID2, ID3, ID4, IDH2, IFITM2, IFITM3,
IFT172, IFT20, IFT81, IGFBP5, IGSF10, IL17RA, IL1R1, IL6R, IMPA2, INHA, INPPL1, IP6K3, IRAG1, IRF2BP1, ITGA2B, JAKMIP2, JUND, KANK2, KCNAB2, KCND2, KCNH2, KCNK15, KCTD21, KDM5D, KIAA0930,
KLC3, KLHDC8B, KLHL30, KLHL7, KLK2, KLRC2, KPNA6, KREMEN1, KYAT3, LAMP2, LANCL1, LATS2, LCN2, LDB2, LGALSL, LHB, LHCGR, LLGL1, LMCD1, LMF1, LMO3, LPP, LRCOL1, LRRC32, LRRC41,
LRRC7, LTB, LUM, LZTFL1, LZTS3, MAF1, MAGED1, MAGED2, MAGEH1, MAN1A1, MAN2B1, MAP1LC3C, MAP4, MAPKBP1, MARCHF8, MARK4, MAVS, MCC, MDFI, MED12, MEGF10, MEPE, METAP2, METRNL, MEX3A,
MFAP2, MIB2, MICAL1, MIMS2, MOGAT1, MOXD1, MPND, MPV17, MTFR1L, MTMR4, MTURN, MTUS1, MUC21, MXD4, MXI1, MYCBP2, MYL1, MYO18A, MYO18B, MYOZ2, NANOS1, NAP1L5, NAPSA, NBEA, NCKAP5L,
NCOA4, NDST1, NDUFA10, NEDD9, NEXMIF, NFATC1, NIPSNAP2, NIPSNAP3A, NIPSNAP3B, NISCH, NKAIN4, NKIRAS2, NLRP1, NLRP12, NNT, NOL4L, NOTUM, NRCAM, NREP, NRN1L, NRSN2, NRXN3, NSF, NTF4, NTNG2,
NUAK2, NUCB1, NUDT16L1, NUDT17, NUMBL, NYAP1, NYNRIN, OGA, OGFOD3, OLFM2, OLFML2A, OPLAH, OSBPL1A, OSBPL9, OTUD5, PACS1, PALLD, PALM, PALS1, PAPLN, PARD3B, PARD6B, PCDH10, PCDHB10, PCDHB3,
PCDHGA11, PCDHGA12, PCDHGA6, PCDHGB3, PCDHGB6, PCDHGB7, PCDHGC3, PCED1A, PCMTD2, PDCD1, PDE5A, PDE6G, PDLIM1, PDLIM4, PEBP1, PEMT, PEPD, PEX5, PHACTR2, PHF23, PHLDB1, PHLDB2, PHYKPL, PIGS, PIK3C3,
PIK3R1, PIK3R2, PIK3R5, PIP5K1C, PIPOX, PITX2, PKD2L2, PKIG, PLA2G15, PLBD2, PLCB4, PLD3, PLEKHM3, PLPP1, PLPP3, PLPPR2, PLPPR3, PLS3, PLSCR4, PLTP, PLXDC2, PLXNA3, PM20D1, PNKD, PNPLA2,
PNPLA6, PNPLA8, PNRC1, PPARA, PPARGC1A, PPIP5K1, PPM1H, PPM1M, PPP1R3C, PPP2R2C, PRAF2, PRCP, PRICKLE2, PRKCSH, PRKD1, PRLR, PROC, PROS1, PRRC1, PRSS23, PRSS35, PRUNE2, PRXL2A, PSD2, PTGR1,
PTK7, PTOV1, PTPRCAP, PXMP4, PYROXD2, RAB15, RAB40B, RAB42, RAB6B, RABAC1, RAMP1, RAPGEF1, RAPGEFL1, RARB, RARRES1, RASA4, RASA4B, RASD2, RASL11B, RASSF4, RBL2, RBMS3, RENBP, REPIN1, REPS2,
RETREG2, RFNG, RFX7, RHBDL2, RHOU, RIMS1, RIPOR3, RMND5A, RNASEK, RNF150, RNF175, RNF187, RNF19A, RNF38, RNF5, ROPN1B, RPRM, RPS4Y1, RPS6KA6, RRAGC, RTL8C, RTN4RL1, RWDD2A, RWDD3, RYR1,
S100A14, SAMTOR, SBF2, SCAMP5, SCARF2, SCD5, SCGB1D1, SCIN, SCUBE3, SDC3, SEC22B, SEC24C, SECISBP2L, SEL1L, SELENON, SEMA3D, SEMA3G, SEMA4G, SEMA5B, SEMA6C, SEMA6D, SERAC1, SERINC2, SERPINF1, SEZ6L2,
SFRP4, SGCA, SGK1, SH3BP4, SH3BP5L, SH3TC1, SHC2, SHISA4, SHOC1, SIX5, SLC12A8, SLC12A9, SLC13A3, SLC16A12, SLC17A7, SLC25A1, SLC25A23, SLC25A26, SLC25A29, SLC27A1, SLC27A2, SLC29A2, SLC29A4, SLC2A5, SLC34A2,
SLC38A3, SLC38A4, SLC47A1, SLC9A9, SLCO2A1, SLITRK5, SMAD7, SMAP1, SMARCA1, SMARCC1, SMARCD3, SMG8, SMYD3, SNAI1, SNN, SNX12, SNX18, SNX2, SNX33, SOCS2, SOX12, SOX8, SP8, SPATS2, SPIRE2,
SPPL2B, SQSTM1, SRC, SSR2, ST6GALNAC3, ST8SIA1, STEAP4, STK38, STON1, STON2, STX5, STX8, STXBP4, STXBP6, SULT1A1, SUMF2, SUPT4H1, SUSD3, SYDE2, SYNPO, SYNRG, SYT15B, SYTL5, TAX1BP1, TAX1BP3,
TBC1D17, TBC1D22B, TBC1D23, TBC1D25, TBC1D9, TBC1D9B, TBX1, TCEA3, TCEAL6, TCF7L1, TCTN3, TDO2, TDRD9, TDRKH, TECTA, TENT5B, TESC, TFAP2A, TFDP2, TFEB, TGFB2, TGIF1, THBS3, THRA, TIGD6,
TIMP2, TLE1, TLE2, TM9SF4, TMEM120A, TMEM120B, TMEM131L, TMEM185A, TMEM254, TMEM44, TMEM50B, TMEM63C, TMEM86A, TMEM8B, TMEM9, TMEM92, TNFSF10, TNRC6C, TNS2, TNS3, TOB1, TOM1L2, TOR1AIP2, TP53I11, TP53INP1,
TPCN1, TPD52L1, TPMT, TPRA1, TRAPPC1, TRIM23, TRIP6, TSC2, TSPAN10, TSPEAR, TTC17, TTC3, TTYH2, TTYH3, TUBA1A, TULP4, TXNRD3, TYK2, UBE2H, UBE4B, UBN2, UBXN6, UBXN7, UCP2, UMODL1,
UNC13D, USP11, USP22, USP30, UTRN, VASH1, VASH2, VIPR1, VPS33A, VPS41, VPS45, VPS8, VSIR, VSTM2L, VWA2, WASHC2A, WASHC2C, WASHC5, WDFY1, WDR26, WDR45, WDR59, WFS1, WHRN, WIPI1,
WIPI2, WNT10A, XBP1, XKR6, XPNPEP1, YPEL2, ZBED1, ZBTB4, ZBTB5, ZDHHC8, ZFAND3, ZFHX4, ZFYVE1, ZKSCAN3, ZKSCAN7, ZKSCAN8, ZNF226, ZNF233, ZNF248, ZNF286A, ZNF322, ZNF358, ZNF366, ZNF467, ZNF608,
ZNF618, ZNF70, ZNF74, ZNF875, ZSCAN21, ZSWIM8, ZYG11B

Down-regulated or lower (910):
AADACL3, ABHD13, ABHD17C, ABHD3, ABLIM3, ABR, ABTB3, ACOT9, ACOX2, ACP7, ACSL3, ACYP1, ADAM8, ADAM9, ADAMTS14, ADAP1, ADCK2, ADGRE5, ADGRF4, ADGRG2, ADGRG6, ADPGK, ADRA1B, AFG2B, AGBL3,
AIMP1, AKAP1, AKNAD1, AKR7A2, ALG10B, ALG5, ALOXE3, AMIGO2, ANAPC10, ANGPTL2, ANGPTL4, ANKEF1, ANKRD13D, ANKRD37, ANKRD44, ANP32A, ANP32B, ANTXR2, ANXA5, ANXA7, AP1AR, AP1S2, ARC, AREG, ARF6,
ARFRP1, ARHGAP10, ARHGAP18, ARHGEF1, ARHGEF2, ARID3B, ARL14EPL, ARL4C, ARL4D, ARL6IP1, ARPC5L, ARSJ, ASAH2B, ASB2, ASNS, ASPH, ATG16L1, ATP10A, ATP11A, ATP1A4, ATP23, ATXN2L, AZIN1, B3GALT1, B3GALT5,
B3GALT6, B3GALT9, B4GALT6, BAG5, BAIAP2L1, BARX2, BAZ1A, BCAR3, BCL2L1, BCL9L, BHLHE40, BMP2K, BNIP3, BRI3BP, BRINP2, BRME1, BZW1, C1D, C22orf42, C2orf78, C3orf52, C6orf136, C6orf141, C9orf78, CALB2,
CALM1, CALM2, CANT1, CAPN15, CAPRIN2, CARD19, CASP3, CASP8, CATSPER1, CAVIN3, CBR3, CCDC88C, CCDC9B, CCL22, CCL26, CCND1, CCP110, CCRL2, CD22, CD46, CD58, CD83, CDA, CDC14A, CDC26,
CDC42SE1, CDCP1, CDK17, CDK8, CDKN2D, CEACAM1, CENPS-CORT, CEP20, CEP89, CERS6, CFAP20DC, CFAP298, CFAP73, CFP, CHAC1, CHAC2, CHAMP1, CHGB, CHST2, CIAO2A, CIMIP2C, CLIC1, CLIP1, CLOCK, CMC4,
CMPK1, CMPK2, CNTNAP3B, COMMD10, COX17, COX19, COX6B2, CPPED1, CPSF6, CRYBB3, CRYZ, CSF2, CSNK1G2, CSTB, CSTF2T, CSTF3, CTBP1, CTBP2, CTCF, CTDSPL, CTNNBIP1, CWC22, CXXC1, CYP26B1, CYP2C9,
CYTH4, DBNDD2, DCBLD2, DCK, DCLRE1A, DCLRE1C, DCTD, DCTPP1, DDB2, DDX11, DDX23, DGCR8, DGKG, DHRS2, DHX15, DIAPH1, DIAPH2, DIS3, DKK2, DLST, DMKN, DNAH11, DNAJA3, DNAJB1, DNAJC17,
DNER, DNMBP, DNPEP, DOCK4, DOCK7, DPP9, DUSP4, DUSP5, DUSP6, DVL1, DYNC2I2, ECE1, EDF1, EDNRA, EEF1AKMT1, EEF2KMT, EFCAB11, EFHD2, EGLN3, EHBP1L1, EHD3, EHD4, EIF2B2, EIF3C, EIF4A3,
EIF4E, EIF6, ELOVL1, ENOPH1, ENOX2, ENTPD6, EPHA2, EPN2, EREG, ERI2, ERO1A, ERRFI1, ESAM, ETV1, ETV4, EVA1A, EVA1C, EVI2B, EWSR1, EXOSC8, EXTL3, EYS, F12, F2RL1, F8A1,
FAAP24, FADD, FAH, FAM107B, FAM111A, FAM120AOS, FAM222A, FAM241A, FAM81A, FANCL, FBN2, FBP1, FBXL13, FBXO48, FCRLB, FEM1C, FERMT1, FGFBP1, FGG, FHL2, FHOD1, FIGNL1, FIP1L1, FLII, FMNL3,
FOXA2, FOXN2, FRG1, FUNDC1, FXYD5, FZD8, GALNT10, GALNT14, GALNT3, GAPDH, GAR1, GAS1, GBE1, GIN1, GJB2, GJB3, GLDC, GNG4, GNPNAT1, GOLGA7B, GON7, GPANK1, GPAT3, GPATCH11, GPHN,
GPR153, GPR4, GPR68, GPSM2, GPSM3, GPT2, GRIA4, GRIK5, GRK2, GRK5, GSTCD, GTF2E2, GTF3A, GTF3C5, GUF1, H2AZ1, HACD3, HAS2, HAS3, HDAC1, HDAC4, HERC3, HERC5, HILPDA, HINT1,
HIVEP3, HLA-G, HMGA1, HMGB1, HMGXB4, HMOX2, HNRNPD, HNRNPDL, HNRNPF, HNRNPUL1, HOOK2, HPCAL1, HRNR, HSD11B1, HSD11B1L, HSD17B11, HSPA4L, ICAM2, IER3, IFFO2, IFI27L1, IFNE, IGFBP1, IL10, IL15RA,
IL17RB, IL18R1, IL20RA, IL27RA, IL33R, IL7, ING3, INIP, INPP1, INTS8, IPPK, IQCC, IQGAP1, IRAK2, IRF3, ISCA2, ISM1, ITGA10, ITGA2, ITGA3, ITGA6, ITGBL1, ITPRID2, ITPRIP, JADE2,
JAG1, JCAD, JOSD1, JPT1, KCNH8, KCNQ3, KCNQ5, KCTD1, KCTD6, KCTD9, KDELR2, KHDRBS3, KHK, KIAA0586, KIAA1549L, KIAA1671, KIF20B, KIF21B, KIFAP3, KLC1, KLF10, KLF2, KLF7, KLHL35, KLHL4,
KNOP1, KRR1, KRT18, KRT6A, LACC1, LAMA4, LAMB3, LAMC2, LCK, LCLAT1, LCMT2, LDHA, LDLR, LGALS1, LHX1, LIAS, LIF, LIME1, LIMK2, LIN54, LIN9, LMLN, LNP1, LOC112694756, LPAR1,
LPAR6, LPCAT2, LPXN, LRP5, LRRC8C, LRRCC1, LRRFIP1, LSM4, LSM6, LTO1, LY6K, MACROH2A1, MAFG, MAGEA3, MAGEA6, MAP2K1, MAP3K9, MAP4K4, MAPKAPK3, MARK3, MBD1, MCF2L, MCFD2, MCL1, MCTP1,
MCUB, MEAF6, MED6, MELTF, METAP1, METTL2A, MFSD2B, MGME1, MICU2, MILR1, MKKS, MLH3, MLKL, MLPH, MLXIPL, MMD, MNS1, MOB3A, MOCOS, MPHOSPH10, MREG, MRGBP, MRM1, MRPL13, MRPL15,
MRPL46, MRPL49, MRPL52, MRPL57, MRPS18C, MRPS31, MRPS35, MT2A, MTFP1, MTHFD2L, MTMR6, MTRF1, MTX3, MUTYH, MXD1, MYB, MYEOV, MYO1B, NABP2, NAGS, NAMPT, NAP1L4, NBPF4, NCEH1, NCKIPSD,
NCOR2, NDE1, NDOR1, NDRG1, NDUFAB1, NECTIN1, NECTIN3, NEK4, NFXL1, NGRN, NIM1K, NIPAL1, NLGN1, NOL12, NOP10, NOP14, NOTCH4, NOX5, NPC2, NPTX1, NRP1, NRROS, NSD2, NSUN4, NT5E,
NTNG2, NUBP2, NUDT15, NUP54, NUP58, NUP62CL, OASL, OBI1, OGFR, OR56A3, OSBPL3, OSGIN1, OTUB2, OTUD4, P2RY1, PACRGL, PAG1, PAGR1, PAX5, PCBD2, PCDHAC1, PCGF1, PCGF2, PCID2, PDCD10,
PDE2A, PDE8A, PDE9A, PDGFA, PDPK1, PFKFB4, PGK1, PHC2, PHF5A, PHKA1, PHLDA1, PHLDA2, PHTF1, PIGA, PIGY, PIP4P2, PITHD1, PITPNC1, PITRM1, PKM, PKP2, PLA2G4A, PLAT, PLEK2, PLEKHG3,
PLK3, PLLP, PLP2, PLPBP, PMAIP1, PMEPA1, PMP22, PNMA1, POC1B, POLH, POLR1H, POLR3E, POPDC3, PPCDC, PPID, PPIL3, PPP1R14A, PPP1R8, PPP3CA, PPP3R1, PPP4R3A, PPP6R1, PPTC7, PPY, PRDM8,
PRG2, PRIMPOL, PRKACB, PRMT2IP, PRMT6, PROB1, PROSER3, PRPF39, PSMA3, PSMA4, PSMA5, PSME2, PSMG3, PTBP3, PTEN, PTMA, PTPN12, PTPRN2, PUF60, PXDN, PYCR3, PYDC1, PYURF, QNG1, RAB22A,
RAB28, RAB8A, RAC2, RAD21, RAD51D, RADX, RAET1E, RALB, RALY, RAP1GDS1, RAP2A, RAPH1, RARA, RASA3, RASSF3, RCHY1, RCOR1, RDH13, RESF1, REXO2, RFFL, RGS14, RHBDF2, RIMKLA, RIN1,
RIPK2, RMI2, RNF125, RNF19B, RNF34, RNF6, RPGR, RPL39L, RPP25, RPS10-NUDT3, RPS19BP1, RPS6KA1, RPS6KA4, RPTOR, RPUSD2, RRN3, RRP7A, RRS1, RSL1D1, RTBDN, RTCA, RTKN2, RTL1, RTN4, RWDD4,
RXYLT1, S100A11, S1PR3, SACK1A, SAMHD1, SAPCD2, SBSN, SCRIB, SEC14L3, SEC23B, SELENOT, SEMA6A, SEMA7A, SENP1, SERPINB2, SERPINB8, SETD1A, SETD7, SFR1, SFXN5, SGMS1, SH2D1B, SH2D3A, SH3BP1, SH3KBP1,
SH3PXD2A, SH3RF1, SH3TC2, SHB, SHC3, SHF, SHISA3, SHLD2, SHMT2, SIX1, SLAIN2, SLAMF9, SLC16A3, SLC20A1, SLC25A37, SLC25A5, SLC27A4, SLC30A6, SLC35A1, SLC35F3, SLC37A2, SLC39A8, SLC4A10, SLC52A2, SLC7A11,
SLC7A8, SLCO4A1, SLFN12L, SLFN13, SLK, SLTM, SLX4, SMAD3, SMAGP, SMARCD2, SMC5, SMIM29, SMYD5, SNAPC5, SNRK, SNRNP27, SNRPG, SORBS1, SP140, SP5, SPAG1, SPATA17, SPATA33, SPDEF, SPOPL,
SPRED2, SPRED3, SPRR1B, SPRR2D, SPRR3, SPRY1, SPRY2, SPTBN1, SPTSSA, SRD5A1, SRP68, SRPX2, SSX2IP, ST20-MTHFS, STAMBPL1, STARD7, STEAP1, STEAP1B, STEAP2, STK10, STK24, STK26, STK39, STS, STX1A,
STYK1, SUCO, SUGT1, SULT1B1, SUMO2, SVIP, SYCE1, SYNGAP1, SYPL1, TACC3, TAF15, TARBP1, TBC1D10B, TBC1D2B, TCEA2, TCF20, TCF7, TEDC1, TFAP4, TFDP1, TGDS, TGFA, TGFBR2, TGM5, THUMPD2,
TIAM1, TIMP1, TLNRD1, TMA16, TMC7, TMCC3, TMEM121, TMEM131, TMEM156, TMEM164, TMEM165, TMEM170A, TMEM18, TMEM185B, TMEM255B, TMEM33, TMEM41A, TMEM51, TMEM63A, TMEM65, TMEM68, TMEM74, TMX4, TNFAIP8, TNFRSF10A,
TNFRSF10C, TNNC1, TOMM40L, TOP1, TOPAZ1, TOR3A, TOR4A, TOX2, TPP2, TRABD, TREML2, TRERF1, TRHDE, TRIB2, TRIB3, TRIM36, TRIM7, TRIM8, TRMT112, TRPM8, TSC22D1, TTF1, TUBGCP4, TWF1, TYW5,
U2AF1, UBA6, UBALD2, UBE2E3, UBE2I, UBE2K, UBE2O, UCHL3, UFM1, UGT8, UQCC4, USP12, USP7, UTP3, VASP, VDAC3, VDR, VEGFA, VEPH1, VRK2, VSIG1, WDFY2, WDR45B, WDR54, WIPF1,
WNT7A, WWTR1, XIRP2, XRCC6, YWHAZ, ZBP1, ZC3H18, ZC3H8, ZC3HAV1, ZCCHC24, ZCCHC9, ZDHHC20, ZDHHC6, ZFAND1, ZFAND2A, ZFP69B, ZFYVE28, ZNF101, ZNF142, ZNF165, ZNF200, ZNF267, ZNF318, ZNF395, ZNF544,
ZNF592, ZNF680, ZNF689, ZNF706, ZNF718, ZNF721, ZNF770, ZNF878, ZNF92, ZPLD1

Study: GSE229070, GSE229071
